# c-Kit-IN-1_CFPAC-1

Organism: Homo sapiens
Source: Harmonizome dataset Tahoe Therapeutics Tahoe 100M Perturbation Atlas
Set type: drug perturbation
Association: gene-drug perturbation associations by differential expression of gene following drug perturbation
Measurement: gene expression by RNA-seq

c-Kit-IN-1 perturbation in CFPAC-1 cell line (Tahoe Therapeutics)

Increased expression (100):
- HSP90AA1 (heat shock protein 90 alpha family class A member 1)
- HSP90AB1 (heat shock protein 90 alpha family class B member 1)
- DTNA (dystrobrevin alpha)
- HSPA8 (heat shock protein family A (Hsp70) member 8)
- MYH9 (myosin heavy chain 9)
- SAMD4A (sterile alpha motif domain containing 4A)
- MCL1 (MCL1 apoptosis regulator, BCL2 family member)
- APP (amyloid beta precursor protein)
- TGM2 (transglutaminase 2)
- SPAG9 (sperm associated antigen 9)
- ARHGAP26 (Rho GTPase activating protein 26)
- HSPD1 (heat shock protein family D (Hsp60) member 1)
- HSPH1 (heat shock protein family H (Hsp110) member 1)
- SMAD3 (SMAD family member 3)
- MAP4K4 (mitogen-activated protein kinase kinase kinase kinase 4)
- FNDC3B (fibronectin type III domain containing 3B)
- PGK1 (phosphoglycerate kinase 1)
- PLEC (plectin)
- HOOK2 (hook microtubule tethering protein 2)
- TFRC (transferrin receptor)
- SLC2A1 (solute carrier family 2 member 1)
- HIVEP2 (HIVEP zinc finger 2)
- ASPH (aspartate beta-hydroxylase)
- HNRNPU (heterogeneous nuclear ribonucleoprotein U)
- SPTBN1 (spectrin beta, non-erythrocytic 1)
- JUN (Jun proto-oncogene, AP-1 transcription factor subunit)
- ZSWIM6 (zinc finger SWIM-type containing 6)
- MACF1 (microtubule actin crosslinking factor 1)
- DHX15 (DEAH-box helicase 15)
- DST (dystonin)
- UBA6 (ubiquitin like modifier activating enzyme 6)
- GRB10 (growth factor receptor bound protein 10)
- APOL1 (apolipoprotein L1)
- HNRNPA1 (heterogeneous nuclear ribonucleoprotein A1)
- NPM1 (nucleophosmin 1)
- PFKFB3 (6-phosphofructo-2-kinase/fructose-2,6-biphosphatase 3)
- APLP2 (amyloid beta precursor like protein 2)
- HSPA1A (heat shock protein family A (Hsp70) member 1A)
- ATP13A3 (ATPase 13A3)
- TRIO (trio Rho guanine nucleotide exchange factor)
- NUP58 (nucleoporin 58)
- IGF2BP2 (insulin like growth factor 2 mRNA binding protein 2)
- ZFAND3 (zinc finger AN1-type containing 3)
- RNF213 (ring finger protein 213)
- NAMPT (nicotinamide phosphoribosyltransferase)
- CTNNA1 (catenin alpha 1)
- PPARD (peroxisome proliferator activated receptor delta)
- PDIA6 (protein disulfide isomerase family A member 6)
- KIAA1217 (KIAA1217)
- BTAF1 (B-TFIID TATA-box binding protein associated factor 1)
- DHRS9 (dehydrogenase/reductase 9)
- NPTN (neuroplastin)
- SFPQ (splicing factor proline and glutamine rich)
- HSPA1B (heat shock protein family A (Hsp70) member 1B)
- TXNRD1 (thioredoxin reductase 1)
- RUNX1 (RUNX family transcription factor 1)
- HNRNPA2B1 (heterogeneous nuclear ribonucleoprotein A2/B1)
- DCBLD2 (discoidin, CUB and LCCL domain containing 2)
- ERRFI1 (ERBB receptor feedback inhibitor 1)
- PITPNC1 (phosphatidylinositol transfer protein cytoplasmic 1)
- GARS1 (glycyl-tRNA synthetase 1)
- VEGFA (vascular endothelial growth factor A)
- STRN3 (striatin 3)
- HNRNPC (heterogeneous nuclear ribonucleoprotein C)
- DIAPH1 (diaphanous related formin 1)
- NFKB1 (nuclear factor kappa B subunit 1)
- PTK2 (protein tyrosine kinase 2)
- BRD2 (bromodomain containing 2)
- EIF4A2 (eukaryotic translation initiation factor 4A2)
- ADAM9 (ADAM metallopeptidase domain 9)
- HSPA9 (heat shock protein family A (Hsp70) member 9)
- DDIT4 (DNA damage inducible transcript 4)
- CHD1 (chromodomain helicase DNA binding protein 1)
- EEF2 (eukaryotic translation elongation factor 2)
- RYBP (RING1 and YY1 binding protein)
- TPM3 (tropomyosin 3)
- LPP (LIM domain containing preferred translocation partner in lipoma)
- SLC5A3 (solute carrier family 5 member 3)
- HUWE1 (HECT, UBA and WWE domain containing E3 ubiquitin protein ligase 1)
- LAMC2 (laminin subunit gamma 2)
- GBE1 (1,4-alpha-glucan branching enzyme 1)
- EXT1 (exostosin glycosyltransferase 1)
- PAPOLA (poly(A) polymerase alpha)
- SRRM2 (serine/arginine repetitive matrix 2)
- DNAJC5 (DnaJ heat shock protein family (Hsp40) member C5)
- ARIH1 (ariadne RBR E3 ubiquitin protein ligase 1)
- PSME4 (proteasome activator subunit 4)
- CCNY (cyclin Y)
- MYO1B (myosin IB)
- RIPK4 (receptor interacting serine/threonine kinase 4)
- ACTN1 (actinin alpha 1)
- FOSL1 (FOS like 1, AP-1 transcription factor subunit)
- HPCAL1 (hippocalcin like 1)
- CORO1C (coronin 1C)
- DNAJB1 (DnaJ heat shock protein family (Hsp40) member B1)
- RAB10 (RAB10, member RAS oncogene family)
- MARK3 (microtubule affinity regulating kinase 3)
- RCOR1 (REST corepressor 1)
- SGMS2 (sphingomyelin synthase 2)
- DYRK1A (dual specificity tyrosine phosphorylation regulated kinase 1A)

Decreased expression (100):
MT2A, GAPDH, TMSB10, PTMA, FTL, HSP90B1, EIF1, MT1X, RPS8, RPLP1, HLA-B, VIM, ISG15, TPT1, COXFA4L3, B2M, FTH1, RPL35A, RPS6, RPL19, ACTG1, KRT19, IFI27, S100A6, RPS29,
KDM5B, RPL11, RPS19, AKAP9, RPLP0, HSPA5, ERO1A, RPS3, GPRC5A, KLF6, RPL34, MT1E, S100A10, S100A9, RPL23, RPS21, OGA, RPS23, ATP1B1, POTEF, GCC2, UBE2B, HMGA1, TMSB4X, PLAU,
CD2AP, IFITM1, JUP, TM4SF1, RBM39, RPS14, ARL6IP1, MMP7, IGFBP3, RPL9, RPS24, RPL31, CSTB, LAMB3, RPS27A, PLAUR, RPL12, NEK7, RBPJ, G0S2, NT5C2, RIOK3, GNAS, PTPN14, RPS27,
UGCG, TXNIP, RPLP2, WSB1, PPDPF, IFITM3, PHF3, ARID4B, LY6E, S100A11, RPL28, RPL8, RPL37A, CTNND1, SLC38A1, IFI6, RPL36AL, TOP2A, CCNI, TMEM263, MAP1LC3B, NPEPPS, MARCKS, GFPT1, RPS5
